Organism: Homo sapiens
Source: Enrichr library LINCS L1000 Chem Pert
Set type: genes differentially expressed after treatment with a drug or compound
Resource: https://clue.io/

Up-regulated or higher (96):
ZWILCH, DTNB, ADA, SLC29A1, CPNE3, IMPG1, NPEPL1, DDX60, ST8SIA3, RNASEH2A, ANK2, HAVCR1, CEP57, RHOV, ATXN2L, SNAPC3, SRC, PLXNB1, SLC38A7, CLN8, REEP4, AKIRIN2-AS1, ERC2, ITGB5, NEU2,
KLF9, PLXNA1, SLC38A6, SLC22A1, SSTR3, CUL9, PKLR, AKR1A1, SPINK2, SH3BP5, HIC2, PTMA, RFX1, RREB1, CENPS, SERPINA6, ZNF862, BCKDHB, NRG1, IL1R1, CACNA1F, PLP1, PPP1R14B, RPL31, POLR3F,
MYLK, ACKR4, DUSP11, IREB2, ADCK2, KCNS3, ZSCAN18, ICAM3, SOX11, IL12A, PLSCR2, SERPINB13, LY75, LILRA6, PODXL, NR4A2, FAM149B1, IKZF1, ITIH3, SLC30A10, NUDT21, FBLN2, ULK2, ZKSCAN5, GPRASP3,
DTNA, SQLE, GCAT, RIMS2, SLC3A2, IQCC, PLXDC1, PLS3, RPA1, ZSCAN2, ATP6V1D, TFDP2, WSB2, DNAH9, SRPK3, SERPINB3, PODNL1, KCNF1, ITGBL1, ARHGAP28, WNT7A

Down-regulated or lower (94):
POLD4 ALOX5AP SGF29 ATF4 BCR PWP1 CPNE3 ARAP2 CRB1 FGA PGRMC1 PIN1 GRN HGFAC CDC14A DBP ATXN7L1 CEBPZ CCDC144A CBLL1 RACK1 ADRA1D CHD3 CRY2 CRYZ
FSCN3 MLLT11 GDF3 GZMK CADM3 CAPZB BCL10 SHC1 CD33 DAP GTSE1 ELK4 OSM BCKDK FDPS CCHCR1 UBE2J1 GTF2H2B H3-3B CCKBR AFF1 MTCL1 GLYAT KAT6A CORO2B
ASGR2 DYRK1A MRPS2 ACYP2 CCDC25 OGT STK10 ATP2B2 RFX5 FAM53C ABCG1 CLEC11A DCAF6 HCG4 KPLCE BAMBI ASGR1 BIRC2 HHLA1 DNAJC6 CFAP68 APOC4 NUP133 TMEM109 CACYBP
STIMATE CORT KATNA1 NTRK2 DDX19A CDH6 ACO2 ABCF3 CERS4 BZW1 CMPK1 BLVRA RBM6 DSP ADCY2 SATB1 COTL1 CUL4B B4GALT4

Gene set: CPC017 SKB 24H-cinnarizine-10.0
